P2RY12 knockdown 96h A549
Homo sapiens, Enrichr library L1000 Kinase and GPCR Perturbations

Set type: genes differentially expressed after knockdown, knockout, mutation or overexpression of the named gene
Resource: https://clue.io/

Up-regulated or higher (300):
ACAA1, ACOT11, ACSL6, ACTL7A, ADGRB3, ADISSP, AKAP11, AKIRIN2-AS1, AMELX, ANKRD1, ANP32A-IT1, ARNT, ASMT, ASMTL-AS1, ATP1B4, ATP2B3, ATP4B, BCL2L2, BICRA, BPESC1, BTAF1, BTF3P11, CAPN10, CAPN15, CASP2,
CCAR2, CCKAR, CCT8L2, CCZ1, CD40, CDY1, CHD2, CHRNB3, CIAO2B, CLCN2, CNKSR2, CRACDL, CTRC, CYP2A7P1, CYP7A1, DALRD3, DCLK2, DEF6, DGKG, DGLUCY, DHX29, DIDO1, DOT1L, DRD3, DRD5,
DYNLT3, EFNB1, EXD3, EXOC7, EXOSC8, FAM13C, FAM182B, FAM215A, FAM76A, FCAR, FDPS, FGF21, FGF22, FGF8, FKBP4, FRMPD1, FXYD6, GALK1, GALR2, GAN, GDPD2, GJA9, GLRX, GNAT3, GOLGA6A,
GON4L, GPR32, GPR45, GPR88, GPX5, GRIA3, GRIK2, GTF2A2, GUCY2D, GZMB, H2BC11, H2BC15, H3-4, H3C11, H3C7, H4C4, H4C6, HAUS7, HECW1, HEXA-AS1, HLA-DRB4, HLA-E, HOXD12, HPR, HUWE1,
HYDIN, IFNA10, IFNA2, IL12RB1, IMPG2, ING2, INTS3, IRGQ, ITFG2, ITGAL, ITGAM, JPH3, JRK, KCNE4, KCNK10, KCNK13, KIAA0087, KIAA1654, KIF24, KIF25, KIR3DL3, KLHL25, KLRD1, KLRG1, KPLCE,
KRT24, KRT36, KRTAP4-7, LAMA2, LATS1, LENEP, LILRB1, LILRB3, LINC01711, LLPH, LOC100130331, LOC100130741, LOC100131298, LRRC36, LY6G6E, MAGEB4, MAP3K2, MAPK4, MAT1A, MAU2, MBTD1, MC3R, MC5R, MCF2, MCTP1,
MEGF6, MFAP1, MGAT2, MKRN3, MMP27, MRPS18C, MSANTD2, MSH4, MTNR1A, MUS81, MYCNOS, MYL12A, MYL9, MYLK, MYO1F, MYO7B, MYT1, NACA2, NAP1L2, NAP1L3, NCK1, NCR1, NCS1, NKX3-2, NME6,
NMT1, NPAP1, NPEPL1, NPHP1, NRG1, NRIP2, NTRK3, NXF2, OMP, OR10C1, OR2B6, OR2J2, OR2W1, OR7C1, OR7E24, P2RX2, PAN2, PCDH11X, PCDH7, PCDHA2, PCSK6, PCYT1B, PDE3A, PDE6C, PECR,
PER1, PIP4K2B, PKD1, PLA2G2E, PLXNB2, POLR1F, PPM1E, PPP1R3A, PPP4R4, PRKAB2, PRPH2, PSG1, PSG7, PSMD4, PTBP1, PTGER1, PTPRJ, RAB11FIP1, RAD51B, RADX, RAP1GAP, RAP2A, RARA, RARS2, REM1,
RFXAP, RNF185, ROS1, RPA4, RPL7, RXFP3, SESN1, SETDB1, SH3BP2, SLC13A1, SLC16A8, SLC22A7, SLC24A1, SLC25A30, SLC25A6, SLC30A10, SLC39A9, SLC43A1, SMAD5-AS1, SMIM2, SNRPA, SNX29P2, SOAT2, SOX30, SPATA31C2,
SPI1, SSTR5, STARD8, STX2, SUPT20H, SYT12, TAAR3P, TADA2A, TBC1D5, TCF4, TEDC2, TEX12, TEX2, TEX41, TFDP3, THRA, TK2, TLL2, TMEM238L, TMPRSS5, TNKS, TP63, TPI1, TRAK1, TRPC4,
TRPC5, TRPC6, UAP1, UBE2D2, UBE2Q1, UBE3A, VARS1, VPS37A, VRTN, WSCD2, XRCC6, XYLB, ZBTB1, ZBTB14, ZBTB33, ZCCHC4, ZNF142, ZNF205-AS1, ZNF224, ZNF254, ZNF292, ZNF324B, ZNF43, ZNF480, ZSCAN12

Down-regulated or lower (300):
PPP1R2C, ADM, SUZ12, UNC45A, CD6, AMIGO2, PRKACG, SMAD9, NMNAT2, DOLK, HOXA2, C2orf42, NUP214, MGA, BAZ2B, SMCHD1, ASIC3, NIPBL, RND3, HTR1D, GLE1, RMI1, STIP1, NAA15, TYMS,
CCDC134, TRAF3, TSPY1, RETREG1, TTC9, RPL35, PRKACA, RPL22, UGT8, DENND3, SRSF7, HIVEP1, CDHR2, CCDC186, AGPAT2, DIP2A, ADGRF1, HMGB1, SAGE1, ANKRD7, LTC4S, CTF1, CLCN6, ZNF318, C14orf93,
PAGR1, HUS1, MYL7, PRLR, WNT10B, GGTLC2, SCGB2A1, CD96, DOCK5, KAZALD1, SCN2B, GOLGA1, DOHH, GP1BA, TAS2R7, TFB1M, INS, ZNF385D, RIC8B, HCRTR1, KRT7, RGN, LUC7L2, FBXW2, DCAF1,
NDUFA8, RAD54L, AIMP2, NPAT, ORAI2, SCIN, POM121L9P, SHCBP1L, NAA80, MEP1A, TNFRSF17, SMPD1, SIGLEC8, MPP2, LRRC75B, REG1CP, SLC5A7, CYLC2, RPS3, PHAF1, GYPB, ATMIN, LHX1, ZFP64, RECQL5,
DNAAF8, HGFAC, YBX3, PCMT1, CRYGB, PRKN, RPGRIP1, PTPN6, VPS50, ZNF669, ARSB, IFIT5, SLC6A6, VPS13D, PPP1R26, KATNB1, CCIN, RABGGTB, ANGEL2, RAB20, SMARCAL1, LOXL2, IFIT3, IL18R1, MCPH1,
TNNT2, RABGAP1, ZNF197, CACFD1, VPS53, IL21, CRLF3, WHRN, SLC50A1, RNF208, SSTR2, OR1F2P, STAT5A, AKAP6, GPR135, ACRV1, PHF20, AOC2, SPTLC1, RBM17, CACNG5, ETV1, PREX2, PRKCD, B4GALT2,
LNPEP, R3HDM1, ANTXR1, ERCC5, TBX4, PICK1, FAM53C, TRAPPC10, TULP1, BRAP, RTN2, ATP6V0B, SYNJ1, MEAF6, APOBEC3G, KANK1, CAMKMT, STAP1, ITGB8, KLHL11, SLC8B1, PSPN, EPHA5, XCR1, IGF1R,
PLD2, PYGO1, CEPT1, CEP15, GSG1, LRRC8E, RABL3, ARMH3, SH2D1A, CENPF, HSPA1L, CEP131, SKP1, HSD17B3, SETX, PRM1, RNF32, ACSBG2, PHACTR4, IRGC, CYLC1, STAT3, CROT, TMEM209, ARHGAP24,
HSD17B11, AMHR2, CEP250, INA, NKAIN1, NFAT5, HPS5, TMEM184B, HOXB3, CDH18, LAX1, CCDC70, P2RY10, RPS6, WASHC3, NAA35, PRMT8, NAPG, TTC23, PGK2, IGKV1D-8, COPA, HOXC13, PRPS1L1, SETD1A,
NEUROD4, CFAP70, LDHC, SLC25A42, ABHD8, GDF15, ERICH1, MOS, ZNF3, BSN, SIRPB1, ZNF783, LZTS3, MYOF, ORAI3, R3HDM2, CLDN14, CYP1A2, MS4A5, DKKL1, FNDC8, IFNAR2, VPS8, STAT5B, DNAJC16,
TSSK1B, CDKL2, MAP3K19, ANKRD40CL, MPIG6B, NASP, TSC22D2, MATN1, FOXO4, AAK1, ULK4, PLD1, NIN, MVB12B, SLC38A7, NRL, EEF2KMT, CYTH1, HTR3B, ABO, CHRNA2, SLC18A1, NPY6RP, RPL17, RIBC2,
SOCS7, EXOSC2, PDCL, RALGAPA1, CPS1-IT1, FANCC, PBRM1, JPT2, PLSCR3, CAMSAP1, UBXN2B, CD28, CSNK1A1, KCNF1, S100G, PHF2, AGO3, SORT1, CSTPP1, PYCR3, NDRG2, PRRC2B, FBXO24, GPR107, XPA
